# LJP006 HA1E 24H-CGP-60474-0.37

Organism: Homo sapiens
Source: Enrichr library LINCS L1000 Chem Pert
Set type: genes differentially expressed after treatment with a drug or compound
Resource: https://clue.io/

Up-regulated or higher (211):
A2M, ADD3, ADGRF5, ADH1B, ADIRF, AKR1C3, ALDH5A1, ANGPTL2, APOC1, APOD, AQP1, ARHGAP25, ARHGAP32, ASPN, BCL11A, BLNK, BTG2, C1QA, C1QB, CA2, CADM1, CALR, CASP10, CCL8, CCNA1,
CCRL2, CD200, CD302, CD44, CD74, CD9, CDH11, CFD, CFI, CHI3L1, CHST1, CILP, CLEC10A, CLEC7A, COL10A1, COL11A1, COL18A1, COL1A2, COL21A1, COL3A1, COL5A2, COL6A1, COL6A2, COL6A3, COLEC12,
COXFA4L2, CPB1, CPE, CPM, CRABP2, CSTA, CTSK, CTSZ, CTTN, CXADR, CXCL10, CXCL9, CXCR4, CYB561, CYP4B1, DCN, DHRS3, DKK3, DPT, DUSP4, ECM2, EGFL6, EGR1, ENPP2, EPAS1,
EPHX1, ERBB4, EXPH5, F13A1, FABP4, FBLN1, FBP1, FCER1G, FCGR1BP, FEZ1, FGFR3, FLT1, FMO2, FOLH1, FOLR1, FOS, FPR3, FRMD4B, FXYD3, GAGE3, GNLY, GPM6A, GPNMB, GSN, GUSBP3,
H1-2, HGF, HLA-DQA1, HSD11B1, IDS, IFITM1, IGSF6, IL13RA2, ISYNA1, ITFG1, ITGA4, ITM2A, JAG1, KCNJ2, LAMA4, LAMP2, LAMP3, LAPTM5, LDB2, LDOC1, LGALS3BP, LTBP1, LYZ, MAGEA3, MAGEA6,
MAN1C1, MAOA, MDFIC, MDK, MEF2C, MEIS2, MFAP2, MME, MMP12, MMP9, MSR1, MXRA5, MYRF, NCF2, NEBL, NID1, NMU, NR4A2, P2RX5, PCLO, PCOLCE, PCOLCE2, PCSK1, PDGFRA, PDZD2,
PEG3, PLTP, PLVAP, PNMA8A, PPP1R16B, PPT1, PRF1, PRKAR2B, PTGDS, PTGER4, PTPRC, RARRES2, RBP4, RGCC, RGS16, RGS5, RNASET2, RNF128, S100A8, SCG2, SCG5, SCPEP1, SEL1L3, SELENOP, SERPINA1,
SERPINA5, SERPINF1, SERPING1, SFRP4, SLC1A3, SLC6A8, SNX10, SORL1, SPARCL1, SPDEF, SPON1, SPON2, SPRY1, SSPN, SST, ST18, STC1, SULF1, TF, THBS2, TIMP3, TMEM158, TMEM231, TOX, TPP1,
TREM2, TSPAN13, TTC3, TUSC3, TWIST1, TYROBP, VSNL1, VTCN1, VWA5A, ZNF264, ZSCAN18

Down-regulated or lower (76):
GRSF1, TNFRSF10B, MET, HOXA5, SRSF3, TUBB4B, TXNDC9, DNAJB1, LSM6, RCHY1, CDC6, KRT7, TBC1D4, IDI1, ANXA6, PACSIN2, CENPA, PSMG1, AURKA, MYBPC1, SACS, PAX8, NNMT, TIMM9, UAP1,
SYNCRIP, KRT10, TXLNA, MELK, USP1, FOSL1, BAG3, LDLR, FBL, RASA1, PLK1, EIF4E, SLC7A1, PARP2, PFKP, TRAPPC3, HOXA10, SPTLC2, UBE2C, HMOX1, ABL1, SERBP1, TNC, ARPC5L, CCNA2,
XBP1, SLC16A3, POP4, CRK, RAD23B, FHL2, CRYAB, MRPS2, UBE2S, PCM1, CKS2, EMP3, CBR3, INSIG1, IGFBP4, ATP1B1, FZD7, MARCKS, AHNAK, TUBB3, DNAJC9, PTX3, MAPK6, CD24, TCIM,
HSPA8
